CRCGN010_HEPG2_24H:K05
Homo sapiens, Harmonizome dataset Carcinogenome Chemical Perturbation Carcinogenicity Signatures

1,2-dichlorobenzene 2.52 um perturbation at 24 h in HEPG2 (Carcinogenome)

Set type: small molecule perturbation
Association: gene-small molecule perturbation associations by differential expression of gene following small molecule perturbation
Measurement: gene expression by L1000 assay

Increased expression (31):
ABCC5 CXCL2 HERC6 RELB RPP38 E2F2 ETS1 CYCS MAP7 CIAO3 HLA-DMA CDPF1 HEBP1 NUDT9 RPS6KA1 FZD7 SNX7 LPAR2 AMDHD2 CEP57 TREM1 ANO1 BTK CXCL3 GPATCH8
NOSIP INPP4B CHN1 PRR15L CYP26A1 PIH1D1

Decreased expression (24):
CCNB2, HSD17B11, PCCB, HERPUD1, LAP3, TLR4, KDM3A, PLK1, PKIG, OXA1L, CCNB1, CASP7, HMGCS1, MAP4K4, TLCD3A, SPAG4, SNX11, GTPBP8, WASHC4, CDC20, DDX3Y, VAT1, ADI1, STAT1
